Organism: Homo sapiens
Source: CM4AI KOLF21J CRISPRi Gene Perturbation Atlas, Harmonizome

Up-regulated genes (225):
ARR3, IL36R, ZNF20, CIDEA, OASL, ZBTB21, ZNF843, LYZL1, PTGER1, IRX1, GPR55, RGPD3, CTXND1, KIF4B, PECAM1, OPRM1, CCNO, IRF2BPL, AGR2, SLC5A11, GRAP2, CLEC18A, CHST15, GJD2, SCNN1D,
TNIP3, DNAH10, ADPGK, CDC5L, KCNC1, SPMAP2, TTC24, TEX10, PIK3CA, MRPS7, SLFN14, BSND, RAB3C, OR14A16, VILL, MZF1, DPP4, H4C13, C6, CFAP53, DKK1, SLC22A10, NAA11, TSPAN19, NELFA,
MAEL, FMO2, FAM90A26, P2RY6, ERICH4, GRP, SYT15, KCNA2, NLRP5, MYH1, CIMIP5, ISL2, FUT8, BRWD1, SLC7A4, MR1, H3C13, ALDH2, CCDC92B, EIF3G, DNAJC5B, ELOVL4, HRG, TG, GPR61,
RNASE6, IL12RB1, UCK2, MS4A12, BTNL2, CCL27, TRMT61B, HNRNPH3, TOB1, OTUD6A, PRODH2, RLN3, ABHD18, LPA, C9, CEBPE, KHDC4, DBH, PPEF2, CD86, NUCKS1, TNFSF9, DES, DNAJB13, ODAD1,
PAK4, ADCY1, KLHL41, CPHXL, SPINK4, HES7, DNAJA1, ACOX2, NR2F2, SMYD1, HMGCR, TBC1D16, MSANTD5, NKPD1, LSP1, HAPLN3, THEMIS, SLC36A2, ARFGEF2, MUC16, TBX20, QNG1, TUBB, FOXE3, TAS2R42,
SSR2, SENP1, RHOXF2, PRR11, SNTN, AKAIN1, AGMAT, CRHBP, PRH2, CELA3B, ZFYVE26, GOLGA8R, DSG1, TFAP2A, OR9H1, SLC38A3, WRAP53, TRIM55, CST7, MCOLN1, TM2D2, EMP1, KRT222, SCLY, SLC22A11,
SLC66A1, PSORS1C1, FOXN4, HHIPL2, SPDEF, UTS2B, HDAC5, MRPS15, TMPRSS7, SPG7, VXN, CYYR1, YBEY, DNAH5, ZGLP1, PAGE4, DUSP8, LRRC71, EVPLL, C19orf67, IDH3G, ROBO4, CCDC38, B3GNT8, TNFSF10,
IFIT2, EPO, EVI2B, AQP6, LSM10, CD38, SPMIP10, RNASE9, CDHR1, UCP1, CLEC20A, LPO, TMED5, STAP1, STAG2, UBXN10, SMIM31, MAGEA8, POTEF, ACER1, LRRN4CL, CCL19, FOLR1, GOLGA8J, RNF224,
DERPC, KBTBD3, GGTA1, NLRP11, C22orf42, EDAR, ASB17, FBXL8, SMIM38, CFAP157, ESYT2, FRK, FATE1, TAS2R5, PAX3, CYP3A43, GRK4, ZNF518A, SON, ZBED6, CXCL13, PRDM13, FUT3, LGSN, AMPD3

Silenced gene: EVX2
